Organism: Homo sapiens
Source: Enrichr library LINCS L1000 Chem Pert
Set type: genes differentially expressed after treatment with a drug or compound
Resource: https://clue.io/

Up-regulated or higher (80):
- AARS1 (alanyl-tRNA synthetase 1)
- ABLIM1 (actin binding LIM protein 1)
- AGR2 (anterior gradient 2, protein disulphide isomerase family member)
- AKR1C1 (aldo-keto reductase family 1 member C1)
- AKR1C2 (aldo-keto reductase family 1 member C2)
- AKR1C3 (aldo-keto reductase family 1 member C3)
- ALDH1A1 (aldehyde dehydrogenase 1 family member A1)
- ALDH2 (aldehyde dehydrogenase 2 family member)
- ALDH3A2 (aldehyde dehydrogenase 3 family member A2)
- ASNS (asparagine synthetase (glutamine-hydrolyzing))
- ASS1 (argininosuccinate synthase 1)
- ATF4 (activating transcription factor 4)
- AUTS2 (activator of transcription and developmental regulator AUTS2)
- BLVRB (biliverdin reductase B)
- C1RL (complement C1r subcomponent like)
- C1S (complement C1s)
- CALB1 (calbindin 1)
- CAMK2N1 (calcium/calmodulin dependent protein kinase II inhibitor 1)
- CARS1 (cysteinyl-tRNA synthetase 1)
- CBS (cystathionine beta-synthase)
- CCPG1 (cell cycle progression 1)
- CDKN1B (cyclin dependent kinase inhibitor 1B)
- CEBPB (CCAAT enhancer binding protein beta)
- CEBPD (CCAAT enhancer binding protein delta)
- CEBPG (CCAAT enhancer binding protein gamma)
- CHAC1 (ChaC glutathione specific gamma-glutamylcyclotransferase 1)
- CSTA (cystatin A)
- DDIT4 (DNA damage inducible transcript 4)
- DEPP1 (DEPP autophagy regulator 1)
- ECH1 (enoyl-CoA hydratase 1)
- EPAS1 (endothelial PAS domain protein 1)
- FBLN1 (fibulin 1)
- FCGBP (Fc gamma binding protein)
- FRY (FRY microtubule binding protein)
- GABRP (gamma-aminobutyric acid type A receptor subunit pi)
- GNLY (granulysin)
- GZMA (granzyme A)
- LGR5 (leucine rich repeat containing G protein-coupled receptor 5)
- LITAF (lipopolysaccharide induced TNF factor)
- MAN1C1 (mannosidase alpha class 1C member 1)
- MEGF9 (multiple EGF like domains 9)
- MME (membrane metalloendopeptidase)
- MMP3 (matrix metallopeptidase 3)
- MTCL1 (microtubule crosslinking factor 1)
- MTHFD2 (methylenetetrahydrofolate dehydrogenase (NADP+ dependent) 2, methenyltetrahydrofolate cyclohydrolase)
- MTSS1 (MTSS I-BAR domain containing 1)
- MYO5C (myosin VC)
- NIBAN1 (niban apoptosis regulator 1)
- NKG7 (natural killer cell granule protein 7)
- NQO2 (N-ribosyldihydronicotinamide:quinone dehydrogenase 2)
- NTS (neurotensin)
- NUPR1 (nuclear protein 1, transcriptional regulator)
- PALLD (palladin, cytoskeletal associated protein)
- PCK2 (phosphoenolpyruvate carboxykinase 2, mitochondrial)
- PHGDH (phosphoglycerate dehydrogenase)
- PIR (pirin)
- PLAAT3 (phospholipase A and acyltransferase 3)
- PRF1 (perforin 1)
- PRKAR2B (protein kinase cAMP-dependent type II regulatory subunit beta)
- PSAT1 (phosphoserine aminotransferase 1)
- PSPH (phosphoserine phosphatase)
- PYCARD (PYD and CARD domain containing)
- RPS6KA2 (ribosomal protein S6 kinase A2)
- S100P (S100 calcium binding protein P)
- SEL1L3 (SEL1L family member 3)
- SHMT2 (serine hydroxymethyltransferase 2)
- SLC1A4 (solute carrier family 1 member 4)
- SLC3A2 (solute carrier family 3 member 2)
- SLC7A11 (solute carrier family 7 member 11)
- SMCO4 (single-pass membrane protein with coiled-coil domains 4)
- SPATA20 (spermatogenesis associated 20)
- TMT1A (thiol methyltransferase 1A)
- TNFSF13 (TNF superfamily member 13)
- TOX3 (TOX high mobility group box family member 3)
- TRIB3 (tribbles pseudokinase 3)
- TSC22D3 (TSC22 domain family member 3)
- TSPAN8 (tetraspanin 8)
- VNN1 (vanin 1)
- WARS1 (tryptophanyl-tRNA synthetase 1)
- XPOT (exportin for tRNA)

Down-regulated or lower (70):
ALDOA ALDOC ANPEP BNIP3 CCL2 CCND1 CD200 CD320 CD44 CD74 CFI CLIC3 CLIC5 COL1A1 COL6A1 CRABP2 CST6 DCBLD2 DHCR24 DHCR7 DHRS2 DLC1 DUSP5 EMP3 ESR1
FABP5 FAM162A FKBP14 GLIPR1 GNAS GOLM1 IARS2 IER3 INSIG1 LAPTM4B LEF1 LOC100505650 LRRC17 LXN LYPD1 MANF MAPK13 MARCKSL1 MOK MT1E P4HA1 PAX8 PFKP PGK1 PHLDA1
PLAT PLEKHM1 PLOD2 PRRX1 PTX3 RGS4 RNASE1 RPN2 SCGB1D2 SEMA3C SLC16A3 SLIT2 SPAG4 SST TGFBI TIMP3 UCHL3 VCAN WT1 ZBED2

Gene set: LJP006 HA1E 24H-HG-6-64-01-0.37
